# CPC013 A375 6H-s-8599-10.0

Organism: Homo sapiens
Source: Enrichr library LINCS L1000 Chem Pert
Set type: genes differentially expressed after treatment with a drug or compound
Resource: https://clue.io/

Up-regulated or higher (76):
- PTMA (prothymosin alpha)
- SMNDC1 (survival motor neuron domain containing 1)
- AP3S2 (adaptor related protein complex 3 subunit sigma 2)
- CYP2W1 (cytochrome P450 family 2 subfamily W member 1)
- CPA4 (carboxypeptidase A4)
- NR0B1 (nuclear receptor subfamily 0 group B member 1)
- DTL (denticleless E3 ubiquitin protein ligase adapter)
- MNAT1 (MNAT1 component of CDK activating kinase)
- LHFPL6 (LHFPL tetraspan subfamily member 6)
- EIF1AX (eukaryotic translation initiation factor 1A X-linked)
- AP1S1 (adaptor related protein complex 1 subunit sigma 1)
- ASPN (asporin)
- CCDC59 (coiled-coil domain containing 59)
- FBXL12 (F-box and leucine rich repeat protein 12)
- CTF1 (cardiotrophin 1)
- PCDH7 (protocadherin 7)
- PDX1 (pancreatic and duodenal homeobox 1)
- MAIP1 (matrix AAA peptidase interacting protein 1)
- GRID2 (glutamate ionotropic receptor delta type subunit 2)
- ADH5 (alcohol dehydrogenase 5 (class III), chi polypeptide)
- NPY (neuropeptide Y)
- CBLL1 (Cbl proto-oncogene like 1)
- EI24 (EI24 autophagy associated transmembrane protein)
- GAPDH (glyceraldehyde-3-phosphate dehydrogenase)
- IL27RA (interleukin 27 receptor subunit alpha)
- TRIM13 (tripartite motif containing 13)
- IGHM (immunoglobulin heavy constant mu)
- ARFGAP1 (ARF GTPase activating protein 1)
- ITGB4 (integrin subunit beta 4)
- THAP11 (THAP domain containing 11)
- AGFG2 (ArfGAP with FG repeats 2)
- STXBP2 (syntaxin binding protein 2)
- ADCY2 (adenylate cyclase 2)
- ELAC2 (elaC ribonuclease Z 2)
- DYNC2LI1 (dynein cytoplasmic 2 light intermediate chain 1)
- ACO2 (aconitase 2)
- BTNL2 (butyrophilin like 2)
- IFNA2 (interferon alpha 2)
- TM4SF1 (transmembrane 4 L six family member 1)
- BMP7 (bone morphogenetic protein 7)
- ANP32A (acidic nuclear phosphoprotein 32 family member A)
- UBE2C (ubiquitin conjugating enzyme E2 C)
- ZNF821 (zinc finger protein 821)
- CCDC86 (coiled-coil domain containing 86)
- PRKAG2 (protein kinase AMP-activated non-catalytic subunit gamma 2)
- NPM1 (nucleophosmin 1)
- DCAF10 (DDB1 and CUL4 associated factor 10)
- ERLIN1 (ER lipid raft associated 1)
- HOMER2 (homer scaffold protein 2)
- SLC27A3 (solute carrier family 27 member 3)
- NR0B2 (nuclear receptor subfamily 0 group B member 2)
- C2CD5 (C2 calcium dependent domain containing 5)
- COL8A2 (collagen type VIII alpha 2 chain)
- CDHR1 (cadherin related family member 1)
- EIF3A (eukaryotic translation initiation factor 3 subunit A)
- PYGL (glycogen phosphorylase L)
- DRD2 (dopamine receptor D2)
- JUN (Jun proto-oncogene, AP-1 transcription factor subunit)
- BTF3P11 (basic transcription factor 3 pseudogene 11)
- ZNF83 (zinc finger protein 83)
- SNCA (synuclein alpha)
- GCFC2 (GC-rich sequence DNA-binding factor 2)
- ASRGL1 (asparaginase and isoaspartyl peptidase 1)
- KLHL26 (kelch like family member 26)
- GYS1 (glycogen synthase 1)
- DNAH9 (dynein axonemal heavy chain 9)
- NPM3 (nucleophosmin/nucleoplasmin 3)
- DNAJC9 (DnaJ heat shock protein family (Hsp40) member C9)
- AP2S1 (adaptor related protein complex 2 subunit sigma 1)
- HEY1 (hes related family bHLH transcription factor with YRPW motif 1)
- C11orf71 (chromosome 11 open reading frame 71)
- UBQLN2 (ubiquilin 2)
- CDH3 (cadherin 3)
- CCL25 (C-C motif chemokine ligand 25)
- GREM2 (gremlin 2, DAN family BMP antagonist)
- PRCP (prolylcarboxypeptidase)

Down-regulated or lower (45):
ABHD2, ADCY9, ALDOA, AMACR, AMDHD2, ANK2, AP1S1, APPBP2, ARL4D, ATP5F1D, ATP6V1D, ATRX, ATXN7L1, BCAT1, BGN, BHLHE40, CASP6, CENPM, CIB2, CNOT4, COL18A1, DHRS9, DRAM1, EHD3, FHL2,
GAPDH, HADHA, HLA-DMA, HNRNPH2, KIR3DL1, LINC01565, MELK, MTCL1, MYO10, NALF2, NHLRC2, NPBWR2, NPRL2, NTRK2, PLEKHH3, PMPCA, RFX5, SERPINA6, SLC25A16, SUB1
